Gene set: GSTO2
Species: Homo sapiens
Database: Harmonizome dataset CM4AI KOLF21J CRISPRi Gene Perturbation Atlas
Description: glutathione S-transferase omega 2. The protein encoded by this gene is an omega class glutathione S-transferase (GST). GSTs are involved in the metabolism of xenobiotics and carcinogens. Four transcript variants encoding different isoforms have been found for this gene.[provided by RefSeq, Jul 2010] (NCBI Entrez Gene Database, 119391)
Set type: gene perturbation
Association: gene-gene perturbation associations by differential expression of gene A following perturbation of gene B
Measurement: gene expression by RNA-seq

Increased expression (251):
ZNF98, ADRB2, UGT1A8, EPPIN, SOX14, UNC13C, TM4SF20, AZGP1, CXorf65, LRRC55, PTH2, SIGLEC9, BTC, CYP2E1, OVGP1, FABP9, GJA9, COL7A1, ELF4, ENPP6, COL20A1, SRMS, SLC6A3, VTN, SPINK4,
SLC23A3, ARHGEF15, CXCL1, SPACA3, SPACA5, DGKQ, SMCO3, CYSRT1, CYP4B1, HRG, SNAI2, RBP4, ACADL, TMEM52B, TMC2, CPLX1, POSTN, ADAMTSL5, NCKAP1L, TNS4, ANKK1, SYCE3, TCP11, IL2RA, ATOH1,
ASB5, PGBD4, DBH, ANKRD42-DT, PLAAT4, PWWP3B, CCN3, PHF24, ERVW-1, GBP4, ZAR1, GPR34, RHCG, SLC2A5, MUSTN1, CFAP119, PTGR3, REELD1, RHEX, MYMK, STPG3, TMEM225B, MEIOSIN, CATSPERZ, SPACDR,
DYNLT4, CPLANE2, JAML, ASB9, TTR, TSPAN1, FCGR2A, TLE6, ARL5C, PTPRH, KLHL36, CCIN, NKX2-5, SLC35D3, CAPN14, PPP2R5D, IZUMO1, ADGRG1, SLC45A2, OR52E5, ARMCX5-GPRASP2, TBX10, UGT2A1, LTB, ABCB11,
PABPC1L2A, UTS2, GLIPR1L2, S100G, OR2L2, FPR1, TREH, NACA2, ITGA10, A3GALT2, ITGBL1, PTPN22, UTS2R, KCNK3, ABCG8, APOH, KRT16, TRIM7, PRRX1, LPAR5, PGR, DLX3, CYSLTR1, NEIL1, ZNF471,
ZSCAN4, SHOX2, PLA1A, TNR, ANKS4B, MCCD1, TPSB2, PCDHGA7, SPATA4, CPA2, KLK15, ZFP92, CT55, C18orf63, SVOP, KLK5, GABRR1, RAD51AP2, IGF2, SST, ABCA10, GSC2, POU3F2, ADRA1B, APOL1,
NPM2, CFP, ITPKA, SYNGR4, CD86, CD8A, LY6G5C, TMPRSS12, NXF3, ANGPTL5, TCN1, GPRC5A, PHOX2A, SEMG1, IRX4, CXorf58, GPBAR1, KCNA2, LAMB4, SIL1, LST1, SERPINB7, B4GALNT1, KLHL10, ACTR3C,
MT1M, VTCN1, OTP, NUTM2D, RPS28, TYW1B, ZNF230, ALPK1, SLC9B1, HYAL3, MED20, NOP16, HSD17B1, MTRF1, DPRX, CDT1, DPPA4, TBC1D24, AVL9, NECAB3, CTDSP1, LSM4, APOBEC3D, HERPUD1, DENND6A,
MSANTD1, STXBP5, ZFAT, ABCB8, OSBPL10, IQSEC3, SMN2, ARPC3, RNF182, HSPB1, POU3F1, ATXN1, MARS1, NEMF, MACROD1, PRMT8, SCRN2, RBM12B, MAMDC2, TRAF6, EVI5, DELE1, ZNF345, ARLN, GSTCD,
ZFAND2B, ITGA2, EFCAB6, ICA1, TESK1, TMEM52, RNH1, TIMP3, MIER2, IFITM2, STIM1, VAMP8, TMEM178B, PTH2R, PXDN, NDUFA3, RBBP4, NNT, EXOSC7, APOM, SYN1, MRPL47, ST3GAL3, TAOK3, MTX3,
FNTA

Decreased expression (105):
- USP2 (ubiquitin specific peptidase 2)
- CBFA2T3 (CBFA2/RUNX1 partner transcriptional co-repressor 3)
- ZNF22 (zinc finger protein 22)
- SH2B3 (SH2B adaptor protein 3)
- LIN37 (lin-37 DREAM MuvB core complex component)
- ZNF423 (zinc finger protein 423)
- IFI27 (interferon alpha inducible protein 27)
- PPIE (peptidylprolyl isomerase E)
- XPNPEP3 (X-prolyl aminopeptidase 3)
- C19orf38 (chromosome 19 open reading frame 38)
- TNC (tenascin C)
- CLEC4A (C-type lectin domain family 4 member A)
- SLC75A1 (solute carrier family 75 member 1)
- POTEJ (POTE ankyrin domain family member J)
- CCDC110 (coiled-coil domain containing 110)
- ACSM1 (acyl-CoA synthetase medium chain family member 1)
- TMEM86A (transmembrane protein 86A)
- SHC2 (SHC adaptor protein 2)
- ZNF804B (zinc finger protein 804B)
- OR2H2 (olfactory receptor family 2 subfamily H member 2)
- FRMPD1 (FERM and PDZ domain containing 1)
- SSC5D (scavenger receptor cysteine rich family member with 5 domains)
- MUC1 (mucin 1, cell surface associated)
- NXPH3 (neurexophilin 3)
- HCRTR1 (hypocretin receptor 1)
- OR2A42 (olfactory receptor family 2 subfamily A member 42)
- OR10A2 (olfactory receptor family 10 subfamily A member 2)
- IL17D (interleukin 17D)
- IGFL4 (IGF like family member 4)
- SOX30 (SRY-box transcription factor 30)
- POLR2J2 (RNA polymerase II subunit J2)
- NACAD (NAC alpha domain containing)
- TBX3 (T-box transcription factor 3)
- PRRT4 (proline rich transmembrane protein 4)
- TBXA2R (thromboxane A2 receptor)
- PPP1R14C (protein phosphatase 1 regulatory inhibitor subunit 14C)
- CEL (carboxyl ester lipase)
- DAW1 (dynein assembly factor with WD repeats 1)
- LINC02560 (long independently transcribed non-coding RNA 2560)
- SPMAP2L (sperm microtubule associated protein 2 like)
- TCIRG1 (T cell immune regulator 1, ATPase H+ transporting V0 subunit a3)
- RNF112 (ring finger protein 112)
- TSLP (thymic stromal lymphopoietin)
- SV2B (synaptic vesicle glycoprotein 2B)
- CST6 (cystatin E/M)
- IGFBP7 (insulin like growth factor binding protein 7)
- NSL1 (NSL1 component of MIS12 kinetochore complex)
- ANO5 (anoctamin 5)
- VMA12 (vacuolar ATPase assembly factor VMA12)
- VWC2 (von Willebrand factor C domain containing 2)
- THAP6 (THAP domain containing 6)
- HAGHL (hydroxyacylglutathione hydrolase like)
- A2M (alpha-2-macroglobulin)
- LINGO3 (leucine rich repeat and Ig domain containing 3)
- PARD3B (par-3 family cell polarity regulator beta)
- EEF1B2 (eukaryotic translation elongation factor 1 beta 2)
- RTP1 (receptor transporter protein 1)
- RGPD1 (RANBP2 like and GRIP domain containing 1)
- ELAVL3 (ELAV like RNA binding protein 3)
- ZNF641 (zinc finger protein 641)
- GHRHR (growth hormone releasing hormone receptor)
- CLYBL (citramalyl-CoA lyase)
- GPRIN3 (GPRIN family member 3)
- SYT2 (synaptotagmin 2)
- ARHGEF11 (Rho guanine nucleotide exchange factor 11)
- RABL2B (RAB, member of RAS oncogene family like 2B)
- PLAT (plasminogen activator, tissue type)
- MYBPC2 (myosin binding protein C2)
- CFD (complement factor D)
- ACTN3 (actinin alpha 3)
- XRCC2 (X-ray repair cross complementing 2)
- EYA2 (EYA transcriptional coactivator and phosphatase 2)
- MMD (monocyte to macrophage differentiation associated)
- CIDEB (cell death inducing DFFA like effector b)
- DLG3 (discs large MAGUK scaffold protein 3)
- FLNB (filamin B)
- TMEM79 (transmembrane protein 79)
- BCAN (brevican)
- COBLL1 (cordon-bleu WH2 repeat protein like 1)
- SH2D4A (SH2 domain containing 4A)
- RAD51AP1 (RAD51 associated protein 1)
- PPP3R1 (protein phosphatase 3 regulatory subunit B, alpha)
- GTF2E1 (general transcription factor IIE subunit 1)
- CCDC144A (coiled-coil domain containing 144A)
- SPRY4 (sprouty RTK signaling antagonist 4)
- RPRML (reprimo like)
- NARS1 (asparaginyl-tRNA synthetase 1)
- CD4 (CD4 molecule)
- SLC2A13 (solute carrier family 2 member 13)
- LIMK1 (LIM domain kinase 1)
- TANC1 (tetratricopeptide repeat, ankyrin repeat and coiled-coil containing 1)
- SPA17 (sperm autoantigenic protein 17)
- ADAMTS14 (ADAM metallopeptidase with thrombospondin type 1 motif 14)
- HAPSTR1 (HUWE1 associated protein modifying stress responses)
- CEP95 (centrosomal protein 95)
- MROH7 (maestro heat like repeat family member 7)
- STAR (steroidogenic acute regulatory protein)
- PKLR (pyruvate kinase L/R)
- SLX4IP (SLX4 interacting protein)
- WDR6 (WD repeat domain 6)
- TCEAL7 (transcription elongation factor A like 7)
- PEX16 (peroxisomal biogenesis factor 16)
- MCUR1 (mitochondrial calcium uniporter regulator 1)
- ADCY5 (adenylate cyclase 5)
- NOS1AP (nitric oxide synthase 1 adaptor protein)
